icSARS-Cov_Day7_None_GSE50000
Homo sapiens, Harmonizome dataset GEO Signatures of Differentially Expressed Genes for Viral Infections

Study: GSE50000
Link: http://www.ncbi.nlm.nih.gov/geo/query/acc.cgi?acc=GSE50000
Set type: virus perturbation
Association: gene-virus associations by differential expression of gene following viral infection
Measurement: gene expression by microarray

Increased expression (300):
SNAP29, G2E3, HERC6, RNF17, ERH, EFL1, NEB, CYB5R4, TOX4, WDR36, NSMAF, GNL3, FLACC1, ATG5, MYF5, RIGI, PPM1G, ERGIC2, KHDC4, GMFB, ATF7IP2, CAB39, IGBP1, DAXX, ITGB1,
IL5, GJA8, ERCC3, DCUN1D5, ERFE, ABTB3, HRH4, CDC5L, OR8I2, CATSPERB, POMP, ARK2C, MSH2, FANCM, SLC17A4, NDUFS4, CHFR, NFYB, OAS1, MYL10, OR5AN1, RMND5B, RLN1, CXCL17, SECTM1,
C14orf39, DHX58, DCC, NEDD1, SLC9A7, CKAP5, HOXC8, NUCKS1, WASHC1, CLEC18B, RAG1, GPR61, PDE7A, DKK2, USP18, HMOX2, NAA20, BLTP1, ISG15, MAB21L3, MRPL9, SMC6, RNF213, CCT5, GLRX3,
PRKACB, L3MBTL3, NFATC3, TNMD, BUB3, MCMBP, ARIH1, MRPL27, SP3, CPSF2, IQGAP3, PGAM1, NMT1, PPP6C, TXNL1, PARP9, RCBTB2, CRYBB1, TNIK, OR10H1, NOP14, EXOSC9, RSL24D1, PDE6D, FTSJ3,
PRPF38A, MRPL54, CEP192, FOXB1, NABP1, CABP4, VCAM1, XK, ACTR10, TUBD1, ZDHHC15, POU4F2, DOCK8, TMIE, GUCY2D, ZNF385B, AADAC, DSCAM, LACTB, PDS5B, VPS35, HIPK4, REG1B, ZSWIM2, PPP4R3A,
CBL, LIN9, PPP6R1, CDH23, RAI14, NUP205, SFPQ, ZNF804A, MRPS24, ERI1, DRG1, CACNA1E, ABCB7, ADAR, C1QTNF3, MRPL33, CCR4, HEXA, ERI2, ATP11B, DDX21, HNRNPF, PYCR2, DNAJA2, RETNLB,
PIGA, NTRK1, TMEM183A, COPB1, NOP56, OR52D1, STAT6, POLD3, CTPS2, DNM1L, GID8, STIM2, OR7G2, GKN2, ATF7IP, CMPK2, TFEC, CACNA2D4, TAS2R4, ST7, OR3A1, KIRREL3, KIAA0753, DENND4C, CREG2,
DCUN1D1, MICAL1, NEDD4L, OR5H14, CNOT1, FBXW7, BCL2L13, EHMT1, REST, GTPBP10, NSA2, WDR5, CEP350, TMEM86B, TFPI2, ARHGAP36, DCTN5, PHKG2, PAICS, ZNF367, ZNF473, TTF2, RAB32, IFI44, MYO5A,
OAS2, MTMR4, TRIM6-TRIM34, SF3A3, THOC2, RPL24, UCHL5, CENPC, AIMP1, RBM44, UBR2, PUM2, HIVEP2, TAS2R1, ZDHHC20, GNAL, PIGN, RNF170, TNFRSF9, ST3GAL1, THSD7B, SELE, TFF2, TARS1, CWF19L1,
SERPINB13, PGLYRP1, IFIT1B, HIGD2A, ZPLD1, ORC3, SMCHD1, HINT3, FRMD8, G3BP1, HNRNPU, PTGER4, FIS1, NANP, BRCA2, ERAP1, ACSL5, INTS8, YWHAH, RPS7, OGA, ASTN2, RAB3GAP1, WDR90, UGT2B17,
ACSM1, CCL28, PPP3CB, DEK, ITM2A, PDHA1, DDX10, UCK2, UBE2J1, MALT1, AHCYL2, SMC5, SLC16A14, MCTS1, DPY19L3, MYH2, XCL1, PIGF, MOS, TCEAL9, RAPGEF5, CABS1, LYG1, ARL6IP1, ERLIN2,
PPCS, THOC7, WDR53, CBX3, MUC15, G3BP2, OR51F2, RWDD1, SACK1D, TMX3, ZNF638, KLK7, DLG2, VPS13A, MBD3L1, IMPA1, GALNT7, ADAM17, SLC22A13, PLRG1, NUDT21, E2F1, OR4N5, RAB8A, HTT

Decreased expression (300):
MAFG, HECTD3, GRM5, GPR155, ZKSCAN2, TXNRD2, AKAP11, STOX2, PLCZ1, UNC5A, UTP4, ATF6, TEX47, RAB18, JAZF1, HCFC2, LYRM1, PPAN, TMEM150B, DHX40, TFPI, WTAP, LIPT2, TMBIM1, MBLAC2,
TLE6, TMCC3, SGCE, TM2D2, HUNK, FEZ2, MBNL2, CHST14, MASP2, RAB3D, PLLP, MAPKBP1, CDO1, ACD, DNAI2, E2F5, SLC25A17, RAB4A, SWAP70, TAFAZZIN, RNF185, GNG7, PGM5, MRPS25, TMPRSS2,
DUSP22, MGLL, KHK, FGGY, NDEL1, HEATR5A, THBD, RIPK4, AKAP13, FBXL17, DNASE1L1, AGTR1, SLC2A9, OLFM3, KIAA1328, MAP1LC3B, FAM171A1, NTN3, LDHD, CLCN7, TPCN1, B4GALT2, ROBO1, COQ5, MEIS2,
CCDC92, HOXC10, RASSF4, GLCE, ATRAID, ARR3, MGST3, GPR179, RNF11, ROR1, CXXC4, ZNF618, MMP24, DORIP1, SGMS2, LYZL6, BNIP3L, SELENOM, STK36, RLIM, C8orf82, TLN2, RAC3, ALDH2, GGA2,
PCDH7, WNK1, ITFG1, DSG3, NRIP1, C1orf74, L3HYPDH, PORCN, NUBPL, TTC38, NOL9, TMEM9B, STT3A, DEPDC7, B4GALT3, GPX5, SEC22A, SYNJ2, KLC1, RBM11, C1QTNF12, WBP2NL, FZD9, RGMB, ADAMTSL5,
RAB5B, APMAP, NSMCE3, AUTS2, MRPL17, LCN9, YIPF5, APP, NRXN2, P3H4, LRP1, MESP1, ZNF106, SLC45A4, RAB14, MAGIX, TEDC2, TSR2, LPGAT1, SPATA9, NCOR2, HAX1, CDC27, ACSL3, LAPTM4B,
INPP5B, RNF141, BIVM, ARG1, DNAJB14, UNCX, MARCHF4, OIT3, TAF7L, CCS, TNFRSF12A, AGPAT5, CLSTN1, NTN1, NICN1, MLLT6, OSBPL6, N4BP2L2, OPLAH, RGS3, METTL5, LOC730159, ARFGAP3, MFN2, TTLL9,
THNSL2, MRGPRF, STARD10, NCKAP5L, TWSG1, AGGF1, HS3ST2, C6orf141, OGFOD1, NOL7, BTG3, SFXN3, RASSF8, FBXO44, BGN, KDSR, ERCC4, HYAL1, SCUBE1, TRIM2, WNT8B, ISOC1, ACAT1, ARPP21, TM9SF2,
FLOT1, VPS13C, CNTNAP1, GABRB3, CTIF, ACOT11, MAPRE1, FAM162A, SLC35E3, P4HTM, MRPL35, DPEP2, PAX6, THAP12, GABRB2, MSRA, SPMIP4, GCN1, VTI1A, MYLK2, UNC80, SIRT4, MAPK8IP3, PLA2G4A, STARD5,
ATP5F1A, DPP8, PDE4A, ZDHHC11, CCNC, TCF25, RING1, ANKMY1, INTU, TTC17, ISCA2, TMED7, EFCAB5, CLN8, ZNF516, SUCLA2, ACAA1, MLH3, UNC5C, ADAMTS18, RERG, WDR41, HOXB6, OSBP2, UNC45A,
MYO1C, GZF1, SEC24B, NAV2, APOA1, SUCLG2, PKD1L2, NTAQ1, EXTL1, SNX19, HYDIN, SLC16A12, MCCC2, LOXL4, YIPF2, USP53, HS1BP3, SH3RF2, TYR, CLIC4, STX3, THUMPD2, OTUB2, CCDC158, NEIL1,
RANBP17, CAMSAP3, ACAD11, PON2, SLC30A9, PCDHB12, REM2, CDC26, OTX2, MYH10, LDLRAP1, SYP, SLCO6A1, PCBP3, ZMYM3, KRT78, OR2A25, CELF5, C1orf115, UBL4B, GMEB1, CACNG2, NDUFC2, LRP1B, PNMT
